Organism: Homo sapiens
Source: Harmonizome dataset LINCS L1000 CMAP Signatures of Differentially Expressed Genes for Small Molecules
Set type: small molecule perturbation
Association: gene-small molecule associations by differential expression of gene following small molecule perturbation
Measurement: gene expression by L1000 assay

Increased expression (57):
- H1-2 (H1.2 linker histone, cluster member)
- TUBB2A (tubulin beta 2A class IIa)
- CD24 (CD24 molecule)
- AK1 (adenylate kinase 1)
- ESRP2 (epithelial splicing regulatory protein 2)
- FKBP5 (FKBP prolyl isomerase 5)
- MYBPC1 (myosin binding protein C1)
- GOLGA8A (golgin A8 family member A)
- CCNA1 (cyclin A1)
- MGP (matrix Gla protein)
- SCAF11 (SR-related CTD associated factor 11)
- SRRM2 (serine/arginine repetitive matrix 2)
- CCND2 (cyclin D2)
- TNNT1 (troponin T1, slow skeletal type)
- THBS4 (thrombospondin 4)
- ALOX15B (arachidonate 15-lipoxygenase type B)
- SELENOP (selenoprotein P)
- PRKACB (protein kinase cAMP-activated catalytic subunit beta)
- PTP4A3 (protein tyrosine phosphatase 4A3)
- PHYH (phytanoyl-CoA 2-hydroxylase)
- TTN (titin)
- NEDD4L (NEDD4 like E3 ubiquitin protein ligase)
- EIF5A (eukaryotic translation initiation factor 5A)
- IMPA2 (inositol monophosphatase 2)
- NQO1 (NAD(P)H quinone dehydrogenase 1)
- PSMD10 (proteasome 26S subunit, non-ATPase 10)
- ME1 (malic enzyme 1)
- APOD (apolipoprotein D)
- RRAD (RRAD, Ras related glycolysis inhibitor and calcium channel regulator)
- RAP2A (RAP2A, member of RAS oncogene family)
- CD9 (CD9 molecule)
- TUBB6 (tubulin beta 6 class V)
- TMEM176B (transmembrane protein 176B)
- NEAT1 (nuclear paraspeckle assembly transcript 1)
- MMP9 (matrix metallopeptidase 9)
- 1060P11.3
- RRAGD (Ras related GTP binding D)
- RRS1 (regulator of ribosome synthesis 1)
- MAPKAPK3 (MAPK activated protein kinase 3)
- ANKRD10 (ankyrin repeat domain 10)
- NFATC3 (nuclear factor of activated T cells 3)
- LUM (lumican)
- HPGD (15-hydroxyprostaglandin dehydrogenase)
- PLAAT4 (phospholipase A and acyltransferase 4)
- PDLIM5 (PDZ and LIM domain 5)
- MB (myoglobin)
- IGFBP5 (insulin like growth factor binding protein 5)
- SFRP1 (secreted frizzled related protein 1)
- GOLM1 (golgi membrane protein 1)
- POSTN (periostin)
- TFF3 (trefoil factor 3)
- MLXIP (MLX interacting protein)
- TNS1 (tensin 1)
- PPP3CA (protein phosphatase 3 catalytic subunit alpha)
- CRABP1 (cellular retinoic acid binding protein 1)
- ARL6IP5 (ARF like GTPase 6 interacting protein 5)
- DMAC2L (distal membrane arm assembly component 2 like)

Decreased expression (56):
- ABCG2 (ATP binding cassette subfamily G member 2 (JR blood group))
- ADM (adrenomedullin)
- ARNT2 (aryl hydrocarbon receptor nuclear translocator 2)
- AZIN1 (antizyme inhibitor 1)
- BUB1B (BUB1 mitotic checkpoint serine/threonine kinase B)
- CARMIL1 (capping protein regulator and myosin 1 linker 1)
- CHAC1 (ChaC glutathione specific gamma-glutamylcyclotransferase 1)
- CIAPIN1 (cytokine induced apoptosis inhibitor 1)
- CLDN10 (claudin 10)
- DCK (deoxycytidine kinase)
- EXT1 (exostosin glycosyltransferase 1)
- FBXO21 (F-box protein 21)
- FZD6 (frizzled class receptor 6)
- GATA6 (GATA binding protein 6)
- GATM (glycine amidinotransferase)
- GJA1 (gap junction protein alpha 1)
- GPC4 (glypican 4)
- GPM6A (glycoprotein M6A)
- GREM1 (gremlin 1, DAN family BMP antagonist)
- HES1 (hes family bHLH transcription factor 1)
- HMGCS1 (3-hydroxy-3-methylglutaryl-CoA synthase 1)
- HSD17B11 (hydroxysteroid 17-beta dehydrogenase 11)
- ID4 (inhibitor of DNA binding 4)
- JCHAIN (joining chain of multimeric IgA and IgM)
- KANK1 (KN motif and ankyrin repeat domains 1)
- KDM3A (lysine demethylase 3A)
- KYNU (kynureninase)
- LOC100505650
- LYPD1 (LY6/PLAUR domain containing 1)
- MT1M (metallothionein 1M)
- MTMR11 (myotubularin related protein 11)
- N4BP2L1 (NEDD4 binding protein 2 like 1)
- NLGN4X (neuroligin 4 X-linked)
- PBX1 (PBX homeobox 1)
- PIP5K1B (phosphatidylinositol-4-phosphate 5-kinase type 1 beta)
- PON2 (paraoxonase 2)
- PPP1R3C (protein phosphatase 1 regulatory subunit 3C)
- PROM1 (prominin 1)
- PTPRK (protein tyrosine phosphatase receptor type K)
- RNH1 (ribonuclease/angiogenin inhibitor 1)
- RPL37A (ribosomal protein L37a)
- S100A8 (S100 calcium binding protein A8)
- S100A9 (S100 calcium binding protein A9)
- SCG5 (secretogranin V)
- SCYL3 (SCY1 like pseudokinase 3)
- SELL (selectin L)
- SLC35F2 (solute carrier family 35 member F2)
- SLC7A5 (solute carrier family 7 member 5)
- SNX10 (sorting nexin 10)
- SPON1 (spondin 1)
- TFRC (transferrin receptor)
- TGFBI (transforming growth factor beta induced)
- TSPAN12 (tetraspanin 12)
- UFM1 (ubiquitin fold modifier 1)
- VAT1 (vesicle amine transport 1)
- VLDLR (very low density lipoprotein receptor)

Set: BRD-A04668240_CGP 52432_HCC515_6.0_h_10.0_um
